Organism: Homo sapiens
Source: Enrichr library RNAseq Automatic GEO Signatures Human
Set type: genes differentially expressed between conditions of a GEO RNA-seq study

Up-regulated or higher (250):
NFATC2, KCNK5, TGFBI, COTL1, NBEAL2, CDKN2A, CPM, RNF19A, PPP2R5C, SPON2, NCKAP1, MFHAS1, FABP5, VDR, SH3BP2, SLC7A5, NPDC1, SREBF2, RTL6, FGFR1, TSPOAP1, TIAM1, NR3C1, SMAD1, ARHGAP35,
CDKN2C, SH3RF3, GNAO1, NCAPH, TNFSF14, CTSB, SMPD3, MICAL2, TP53INP1, TRIO, PTPN14, CLSTN3, DTHD1, RAB11FIP1, CRTAP, TRIM32, IGFBP4, RGS3, TTC7A, DUSP6, EVC2, PFKFB3, ASB2, SRGN, DMWD,
TNFRSF1B, CD58, CTTN, DOCK6, ST8SIA1, IL2RB, THADA, CDYL2, NEDD9, CYP2D7, MMP17, LIMS1, JAG1, YWHAH, IKZF3, PHLDA1, CD79A, ZSWIM8, PRKCZ, CTSA, ARSG, BAZ2B, P2RX5, CRIM1, NAB1,
NACC2, KIAA1671, WNK1, AKAP13, PHTF1, PHACTR2, PARP1, TNFRSF18, PDCD1, SMG1P4, TRIB1, TRIM8, TBC1D2B, MAF, ARHGAP18, NPTXR, ATXN1, NIPAL2, KIF21A, FBXO34, CNKSR3, GLCCI1, CHST11, OGDH, GFOD1,
PTPRN2, ZNF831, PTPN13, PRR5L, RYR1, PASK, SPAG1, RAB3D, CCDC50, CTNNA1, DLG5, RGS2, LHFPL6, OAZ1, SGPP2, PYHIN1, KAT6B, TBX21, SETD7, DCBLD1, ACTA2, CD200, RHOC, FAM53B, SMCO4,
POU2AF1, CXCR5, RAB27A, ANXA5, FRMD4B, MYO5A, CLIP1, SLC6A6, FAS, NIPA1, AHNAK, FRMD4A, LRRC8D, ARHGAP10, SPECC1, BFSP2, ABCA2, ACTN4, TIGIT, IRAG2, TBC1D4, FAM43A, TOX, ASAP1, ELMO2,
RAB37, FAAH2, NPIPB4, GAPDH, GRAMD4, KLRB1, BCL6, TANGO2, MYO6, SLC9A9, F2R, IL6R, STK39, SRGAP3, IQGAP1, ZFPM1, PBX4, IGHM, PITPNM1, POR, NFATC1, LAX1, PRRC2B, PLXND1, OSBPL3,
OTUD7B, NCF4, MAP3K8, PIEZO1, ARHGEF12, PIK3R3, PCNX2, ITGB8, PRDM11, LDLRAD4, B3GAT1, CDK14, CD84, HNRNPLL, CLIC1, IKZF2, PLEKHA5, CHST7, NTRK3, ATP9A, ERGIC1, RAPGEF1, NF1, ADAM19, RILPL2,
PDE4DIP, SYT11, TOX2, CTLA4, CEP128, RALGDS, MAP3K5, GSE1, MCC, AFDN, NIBAN1, EVC, CCR4, ELAPOR1, KSR2, METRNL, NEU1, MICAL3, ARAP2, CEBPA, MYO7A, ICA1, PPP1R26, TSPAN5, QSOX2,
MAST2, MXD4, EPS15, ZBTB38, GRAMD1B, KSR1, TBK1, ZNRF1, PPP1R16B, LIF, SH2D1A, UST, SH3TC1, ZEB2, PHTF2, MAP7, IFNG, SPRED2, PLCH2, DUSP4, FYN, JARID2, PON2, RASL11A, POU3F1

Down-regulated or lower (250):
TNFSF10, RPS13, CYLD, RPS3A, RPL4, STING1, APEX1, PDE3B, SNAPC1, LITAF, ITGB7, RIN3, TAMALIN, MGAT4A, IL23A, TMEM220, EDAR, RPS12, PKIA, RPS25, PLAC8, KLF3, GRIP1, HK2, MYADM,
FOXP1, DNMBP, PRKCA, ADGRA3, ABC13-47488600E17.1, FAM153B, SATB1, DCHS1, RPL31, ADGRL1, GPR132, RPL39, ADD2, SFMBT2, RGCC, MAL, MAN1C1, RPL32, RFLNB, TMEM71, LRRN3, GLIPR2, RP11-384B12.2, DGKD, RPS18,
DHRS3, OXNAD1, THEM4, PABPC1, MYC, UPP1, LFNG, PDZD4, IFT38, PAG1, TPT1, DOCK10, RIPOR1, CASP10, PRKCG, CUBN, RIPOR2, CDC25B, RASGRP1, WHAMM, RPL14, EEA1, PDE4B, IL4R, CLOCK,
ARHGEF18, FHIT, AC241377.1, METAP1D, CD83, SMCHD1, S1PR1, ENC1, BACH2, STMN3, RPL5, AEBP1, APOL3, EIF3E, APBB1, TMSB10, SNTB1, CDC42SE1, ABCE1, RPS6, ANXA1, RCAN3, TTN, RASA3, RPS20,
MTFR2, L3MBTL3, SCML1, TESPA1, TOB1, RPS23, TLE5, SLC2A3, RPL35A, SLC12A7, GNAQ, EMP1, RPS14, CLEC2B, CAPN2, PECAM1, CTB-133G6.1, FCGRT, ITGA5, GAL3ST4, BTBD8, CHD7, CD55, GBP5, SH3BP5,
SLFN13, CDC14A, BCL11B, ABCB1, TRABD2A, ATF7IP2, TNFAIP3, GIMAP5, PRMT2, NR1D2, HEG1, FAM153A, IL7R, LGALS3BP, NFATC3, LDLRAP1, MAML2, SIRT1, HAPLN3, ZNF91, NR1D1, SELPLG, EPHX2, AK5, NBPF19,
RPS27A, RASGRP2, PDK1, CHIT1, ACAN, TRDMT1, CERS6, PLCL1, CSGALNACT1, C1orf162, HELB, AFF1, RPL30, DPH2, RGMB, CCR7, PLCXD2, ADTRP, ZNF516, LYPD3, RPL38, GBP4, KCTD12, LEF1, CCDC141,
TCEA3, KLF7, SAMHD1, AXIN2, CAMK4, RPS17, ABLIM1, GBP1, USP15, ZBTB18, SLC39A10, FOXN3, ROBO3, TAF4B, RPL37, PSTPIP2, SAMD3, TSPAN18, EMP3, ITGA6, RPL10A, EPPK1, EDA, RASSF3, NDFIP1,
NET1, AGTPBP1, IGF1R, RP3-423B22.5, KLF2, RUNX3, SVIL, KLHL15, DOCK11, STARD4, RNF157, STK38, FAM13A, ZNF22, VDAC3, GIMAP1, SPART, NME4, VIM, ZNF652, NR4A1, RPL29, CILK1, INPP4A, RPL36A,
DENND5A, SELL, NELL2, ANK3, NOSIP, RPL7, TMEM256-PLSCR3, PTGER4, RP5-1187M17.10, ZNF33B, ASIC3, XPO6, FMN1, MLLT3, NPIPP1, IDNK, TSHZ2, TGFBR2, FNDC3B, CITED4, LDHA, EIF2A, KANK1, DYRK2, NOG

Gene list: Slam Reside Mantle Zone GSE136303 1
Study: GSE136303
